# Bipartite Tad Ensures Tsix GSE111205 4

Organism: Mus musculus
Source: Enrichr library RNAseq Automatic GEO Signatures Mouse
Set type: genes differentially expressed between conditions of a GEO RNA-seq study

Up-regulated or higher (250):
8030474K03Rik, AA623943, Aars1, Abcb1b, Abcb5, Abcc6, Dcc, AC123873.1, AC133095.1, AC133095.2, AC133103.1, AC140325.3, AC140365.1, AC244694.1, Alx3, Alyreffm13, Alyreffm14, Alyreffm15, Alyreffm16, Alyreffm17, Alyreffm3, Alyreffm4, Alyreffm5, Anxa6, Arg2, Arl14ep,
Atf5, Atp12a, BB287469, Bbc3, BC080695, Bcam, Bcat1, Bdnf, CAAA01147332.1, Cacna1s, Calml4, Cpb2, Ccl3, Ccser1, Cd63, Cdkn1c, Cdkn2a, Cep15, Chac1, Chrm3, Cnot12, Cphx1, Crlf1, Ctcfl, Cwc22rt1,
Cwc22rt2, Cwc22rt4, Cwc22rt5, Cwc22rt6, Cwc22rt7, Dcdc2c, Ddit3, Dlk1, Dlk2, Dlx2, Dpp4, Dusp6, Dusp9, Dux, Duxbl1, DUXF1, Dynlt2a2, Eif1ad10, Eif1ad13, Eif1ad15, Eif1ad19, Eif1ad3, Eif1ad4, Eif1ad5, Eif1ad6,
Eif1ad7, Eif1ad8, Eif4a3l1, Eif4a3l2, Fam124a, Fam3b, Fthl17a, Gabra1, Gars1, Gca, Gjb2, Gm10157, GM10718, GM11236, GM11237, Gm11546, Gm11620, Gm11784, Gm12183, Gm12790, Gm13040, Gm13223, Gm13230, Gm13498, Gm14385,
Gm15280, Gm16332, Gm16478, GM17615, Gm18765, Gm19430, Gm21037, GM21293, Gm21542, Gm26965, Gm28503, Gm42791, Gm4779, Gm4782, Gm4971, Gm5053, Gm5117, Gm5576, Gm5989, Gm6069, Gm7104, Gm7957, Gm8024, Gm8038, Gm8113,
Gm8257, Gm8282, Gm8711, Gm9245, Gm9343, Gm9785, Gpr4, Gsto1, H2ac22, Hs3st1, Ikzf3, Il24, Inhca, Inpp4b, Itga8, Kdm4dl, Krtap4-13, Lgals4, Mael, Mars1, Marveld1, Mcidas, Mgll, Mrps10, Mterf1b,
Mthfd2, Myh6, Naprt, Nars1, Nfam1, Nlrp12, Nobox, Myc, Nup210l, Nupr1, Obox4-ps12, Obox4-ps27, Pcdhga7, Pck2, Pdlim7, Pgcka1, Phf11a, Phgdh, Pim1, Plac8, Plb1, Popdc3, Pramel16, Pramel18, Pramel19,
Pramel24, Pramel31, Pramel36, Pramel40, Pramel49, Pramel56, Psat1, Psph, Lars1, Rap2b, Rhox4d, Rnaset2b, RP23-325D10.3, RP24-351P7.8, Rspo2, Sct, Sesn2, Slc1a4, Slc25a20, Slc5a8, Slc6a20a, Slc6a9, Slc7a1, Slc7a5, Slco2a1,
Snx24, Sp110, Sp110-ps1, Sp140l2, Sp6, Spesp1, Spopfm1, Spopfm3, Stk31, Stra8, Tac1, Tacr3, Taf7l, Tars1, Tceal7, Tcstv1a, Tcstv1b, Tcstv2b, Tcstv2c, Tcstv5a, Tcstv6a, Tcstv6b, Tdpoz8, Tgm1, Tktl1,
Tmem179, Tmem59l, Tmem72, Tmem92, Trib3, Trim43a, Ttll11, Ubap1l, Ubtfl1, Usp17la, Usp17lb, Usp17lc, Usp17ld, Usp17le, Vmp1, Vsir, Vstm2a, Zfp541, Zscan4a, Zscan4b, Zscan4c, Zscan4d, Zscan4e, Zscan4f

Down-regulated or lower (250):
Ankrd10 Gbp8 Tgtp1 Rhov Tnip1 Usp54 Medag Mettl9 Manba Lifr Rps19-ps4 Zfp383 Gm8237 Wasf3 Elmo1 Fosb Aldoc Slc23a2 Coro2b Igf2bp2 Scd2 Tssk6 Gm21748 Gm3029 Hes3
Brca1 Ttc3 Gk Pde1b Anp32a Oxsr1 Igfbp2 Gpi1 Smtnl2 Gm11627 Phf21a Armcx4 Slc16a3 Stat4 Sp4 RP24-545I11.1 Dtx1 Mpst Zfp781a Pik3c2b Dnai1 Aire Arhgap32 H3c11 Zbed6
Itgb1bp2 Duxbl1 Ddx60 Zfp266 Lefty1 Gsr Gstm1 Kcnn3 Lrig1 Kcnj16 Npas4 Sgo2a Gm45208 BC024139 Rbm34 Brwd3 Tnik Nrp2 Gm5575 Cdc42ep2 Maob Rinl Itpk1 Ist1 Armh4
Rab39a Zfp395 Slco1a6 P4ha1 Nbn Rpl27-ps1 Rgs11 Coxfa4l2 Prickle2 Zbtb12 Proca1 Stk39 Pkd1l1 Dnd1 Gnb4 S1pr4 Gm14057 Ocstamp Slc27a2 Slc37a1 Kif21a Egr1 Stc1 Igfbpl1 B3gat2
A2m Zbtb37 Pola1 Mitf E2f5 Hdhd3 Angptl8 Trh Pgm2 Ptpn6 Dclk2 Alms1 Zfp326 RP23-413F14.3 Rab19 Gm26931 Gm15542 Mast3 Alms1-ps2 Oxct1 Ppihl Actl6b Parp9 Myb Fn3krp
Jak3 Fbxl17 Stam Dact2 Lyst Herc1 Srsf11 Itga9 Gbp4 Zfp459 Nfatc3 Xrn1 Ptpn3 Gprasp1 Matcap1 Gm9821 Arrdc3 Idi1-ps1 Cbln4 Zfp871 Egln3 Pcm1 C130032M10Rik Gm18190 Myh14
Trps1 Pik3cd Frat2 Golgb1 Fzd7 Acrv1 Ptbp2 Sh3gl2 RP24-313C11.3 Cep78 Tro Dmxl2 Utp14b Tmem245 Kdm4b Lefty2 Adamtsl1 Prpf4b Bnip3 Nudt12 Vangl1 Pfkp Snap25 Dtl Arhgap20
Ifit1 Zbtb38 Map3k1 Dnajb1 Gna14 Hey1 Itpr1 Tst Mgat3 Ptn Rab11fip4 Plch1 Creld1 Hltf Matr3 Nadk2 Dok7 Usf3 Kif26a Dennd4a Gm10076 Zfp819 Igsf6 Skida1 Ephb4
Rab27a Rpl5 Nova1 Gm14537 Mki67 Card6 Dapp1 Trem2 Bub1 Mims1 Kdm7a H2ac10 Pdk1 Gpc3 Ric8b Rpl36-ps12 Smg1 Blnk Trak1 Arrdc2 Grhpr Birc2 Cyp27b1 Rhox4b Grin1
Cyb5b Fos Nlrp6 Tfeb Art3 Zfp638 Pirt Ebp Gm8292 Macf1 Ogfrl1 GM21860 Scd1 Gm5134 Marchf11 Tyro3 Ubn2 Gm37988 Rbm3-ps Bltp1 Socs2 Syne2 Gm28438 Rnaset2a Enpp3

Study: GSE111205
